# PIK3CG knockdown 96h A549

Organism: Homo sapiens
Source: Enrichr library L1000 Kinase and GPCR Perturbations
Set type: genes differentially expressed after knockdown, knockout, mutation or overexpression of the named gene
Resource: https://clue.io/

Up-regulated or higher (300):
AACS ACOXL ADAM18 ADAM3A ADORA1 ADRA1B AGPAT3 ALDH1B1 ALG13 ALOX15 AMELX ANKRD36BP2 ANO3 ANP32CP AP1G1 ARHGAP28 ASGR1 ASMTL-AS1 ATXN7L1 AUH AVIL BAG5 BAZ2B BCO1 BMP10
BPNT1 BRSK2 BTNL2 C11ORF48 C22orf46P C3orf36 C5AR2 C6orf62 CA11 CA7 CACNB2 CACTIN CAMK1G CAPN10 CASD1 CBX4 CCPG1 CD300A CDC42EP1 CDH7 CEACAM4 CEBPD CELA3A CEP162 CEP83
CFAP43 CFAP74 CLCNKB CMKLR2 CNTN5 CORO2B CPLX2 CRISP2 CRYBA4 CTNNA3 CYLC1 CYP2B6 CYP39A1 CYRIB DALRD3 DCLK2 DDR1-DT DDX56 DENND2B DNAI4 DNAJC16 DNAJC28 DRD1 DUSP21 EEF1E1
ELAC1 ELL EML1 ENTREP3 ERC2-IT1 ERCC4 ETV6 EVI5 F2RL2 FAAP24 FAM106A FAM182A FAM182B FAM224A FBXO22 FBXW10B FES FGFR3 FGFR4 FLJ11292 FLT4 FNDC3A FOXD2 FOXD3 GABRA4
GABRR1 GAD2 GALK2 GAS8-AS1 GCM2 GDAP1 GHSR GLRA3 GNAT3 GNL1 GOLGA6A GP6 GPALPP1 GPC5 GPR135 GPR137 GPR6 GPR63 GPR88 GRIP1 GRM7 GSTM5 GTPBP10 GUCY1A2 H2AC13
H4C13 H4C6 H6PD HGH1 HLA-B HNRNPA3P1 HOXC5 HS3ST3B1 HS6ST1 HSD3B1 IFI16 IFNA14 IFNA16 IFT54 IL12RB1 IL17A IMP4 IMPG1 INE1 INTS1 INVS IQCE IQCK ISG20L2 ITGB1
ITIH1 KIR2DL2 KIR2DL3 KIR2DS1 KIR3DL3 KNL1 KRT85 KRTAP1-1 KRTAP9-9 LBX1 LINC00115 LOC100287483 LOC100507164 LOC1720 LOC57399 LOC647070 LPA LPAL2 LPCAT3 LRRC19 LTN1 MAFG MAML3 MAP1A MAPK4
MAU2 MCM3AP MED12 MFAP3L MGC13053 MGC2752 MGC4859 MIEF1 MKRN7P MLLT1 MSH4 MSI1 MSL2 MST1L MT4 MTOR MVK MYL4 MYO1C MYO7B NAAA NEURL1 NKX3-2 NLGN4Y NPHP1
NPY2R ODAD2 OR51E2 OR7C1 OR7E19P OR7E87P OSBPL7 P2RY6 PBX2 PCDH11X PCDH11Y PCDHB8 PCID2 PCSK1 PCYT1B PDE6A PF4V1 PGAM1 PHF10 PHF24 PKD2L2 PLCL2 POLR2F PPIP5K1 PRO2012
PURG RADX RANBP3 RBMY2FP REPS2 RFPL1 RGS14 RIMS1 RPRM SAA3P SAR1A SAT1 SCG3 SERPINA3 SIM2 SLC24A1 SLC2A11 SLC4A10 SLC4A5 SLC7A10 SLC7A4 SMIM8 SNAPC4 SNTG2 SOX14
SPACA1 SPATA31F2P SPO11 SRC SSH3 STXBP5L SULT1B1 SYCP1 SYCP2 TAPBPL TAS2R3 TAS2R7 TAS2R9 TBC1D9B TEKT2 TEX12 THAP9 THEMIS2 THNSL1 TLL2 TMEM53 TMEM8B TMEM94 TMOD2 TNP2
TRMT44 TRPC5 TTLL5 TUBA8 TUBB4A TUBGCP4 TYMS URB1 UTF1 UTY VPS35L WIZ WSCD2 XYLB ZNF154 ZNF355P ZNF44 ZNF446 ZNF467 ZNF471 ZNF518A ZNF528 ZNF770 ZNF81 ZNF821

Down-regulated or lower (300):
LOC220077, KAT8, SEMA4F, CRY2, TSR3, RECQL5, TEAD3, IL12B, FSHB, PLAA, GPN3, ARK2N, DYNC1LI2, DPYSL4, FBN1, PPP1R2C, ACP6, CELF3, POP5, NKAIN1, IKZF4, KLK14, WASHC3, KSR1, KIF1C,
UXS1, SLC25A40, TFRC, ANKS1B, RNF19A, CDKN2D, AP2M1, CETP, ACBD4, ACKR5, CCHCR1, LRRK1, ZMIZ2, TBCE, KLRK1, CPNE7, TXNRD1, WDR33, PARP1, CLTC, PLIN1, CCDC85B, PCNX2, SLC5A5, ADAM20,
GLRX3, CSH2, LOXL2, DKKL1, AKAP1, ENDOU, MARCHF6, TCF15, BASP1, PSMB6, VAT1, LAMA1, C1orf35, ANGPTL8, CYP4F12, CEMIP2, GTF3A, SAMD4A, USP5, TMEM140, ZNF639, NGF, RFC5, MAP3K10, CHST10,
CLDN9, MYBPC3, VWA7, S100A3, FOXL1, FUZ, USP32, ACADVL, NUP160, TMEM209, MFAP3, USP18, BRAP, HSPA9, GABRA1, FTH1P5, NT5DC3, OCM2, KDM5B, ATAD3A, MTO1, GLG1, HAND2, SLC35D2, SV2B,
R3HCC1, PAGR1, ELOVL1, GPR162, EFCAB14, STARD3, ATP1A3, S100A13, MUC3A, NPR3, RAD54B, MED14, NEUROD4, DEK, DNAJB12, RRM1, TBX4, EPHA5, TCAP, HOXB3, ZRSR2, KEL, PKLR, BLVRA, CAPZB,
F2R, LIMK1, ZNF646, GPR31, PFKL, EBF2, SENP5, C14ORF56, MBOAT7, SLC7A8, FRS3, HSD17B14, INPP5K, MYL7, RASSF9, FASLG, LINC02249, ZNF787, ME3, CCNE1, FZD8, ZNF532, YBX3, PDE6G, ZNF484,
OR1F2P, ZWINT, CACYBP, MRPL13, CLN5, TRMU, MYOC, SLC35F2, B4GALT7, CDKL2, TCTN3, CD36, STOML1, ERBB3, CCDC25, MTA2, SLC35B1, SAP130, VIM, KCTD2, MACROH2A1, APBB1, VCPIP1, MYCBP2, SGPL1,
DCAF7, DCPS, PSAP, C1orf159, EPB41L4B, TNXB, MFAP1, DDOST, GLP1R, TRAFD1, ADPGK, LILRP2, CRYGA, UBR5, SLC25A38, ORC2, BMP2K, OR10C1, EIF2B1, NDUFB1, RTCB, MORN1, ADRA2C, SLC43A3, BAZ2A,
KLHDC3, KALRN, SERGEF, PIWIL2, LOC100506571, ATP5F1C, ZNF224, CNPY4, SIGLEC1, HOXA2, PDGFRL, KIR3DX1, PCBD1, SLC18A1, BTN3A1, LRRFIP2, CHRNA5, RCE1, MAPRE3, TBC1D1, ATRAID, LAIR2, TIE1, DNAJC13, FEV,
MTMR1, ACTN3, OXA1L, HYAL2, TIA1, KIFC1, DNASE1L2, NECTIN1, TAOK2, CRTC1, USP8, ZNF337, IZUMO4, CSNK2B, KCNA5, KCTD17, HMX1, PLEKHO2, CHFR, POLR2H, PRSS53, POU6F1, SCCPDH, ANKRD26, KIF5C,
ARID4B, RUNX2, ROM1, PXMP2, PAF1, PIGQ, MBIP, HNRNPA3, STK3, CSTF2, ALDOC, ZNF696, ANXA2P3, CDK13, PRKAG1, KLK15, NRG1, SUSD6, OPRL1, SLC49A3, SSX5, UBP1, H4C7, ABRAXAS2, DPF3,
GRM4, OCLM, C6orf47, CHCHD7, ITPA, HTR7P1, GTF3C2, AHSA1, TRPC4AP, RPS4Y1, EIF2B4, KCNC4, KLF17P1, SH3BP1, H1-0, TRBV10-2, TCEAL4, GTF2B, BRF1, DIPK1A, ANKRD46, KIRREL1, OSBPL10, MATN4, GIT2
